Organism: Homo sapiens
Source: Harmonizome dataset Tahoe Therapeutics Tahoe 100M Perturbation Atlas
Set type: drug perturbation
Association: gene-drug perturbation associations by differential expression of gene following drug perturbation
Measurement: gene expression by RNA-seq

Increased expression (100):
VIM, ENO1, DDX1, VMP1, SPTBN1, CXCL8, SBF2, TFPI, GOLGA4, LDHA, MORF4L2, HSP90AB1, HSP90AA1, FMNL2, MKI67, GAPDH, ERRFI1, PUM2, BBX, NEDD4L, ANLN, FNDC3B, S100A9, TRIO, TSC22D2,
RAB6A, RUNX1, NAP1L1, VDAC1, CUL1, NDRG1, PCNX1, POTEF, RPL5, ZMIZ1, MAP4K5, PKM, ANXA2, CCDC14, AKAP13, IL6ST, PRKCA, EEF2, ANXA5, TRPM7, NAMPT, RPS6KA3, SEPTIN9, ARID4B, PHLDA1,
PTPRJ, HIP1, BMPR2, USP47, PTPN12, MACF1, ARHGAP12, TUBB, PDPK1, ZBTB38, COG6, NCOR1, RPL12, ACTR2, CBX3, SH3PXD2A, FBXO34, H1-0, NCEH1, SCARB2, RPL37A, RTN4, NUCKS1, NUF2, TPX2,
UBA6, SARNP, DDX60, EXT1, AFTPH, EGFR, ATP13A3, RPS6, REV3L, ITGA3, CRIM1, FAM13A, ASPM, UBE2D3, LAMB1, ADAM17, SPAG9, MARCKS, NAV2, TOP2A, ANKRD11, RPL28, CALU, PPP2R5C, TPST1

Decreased expression (100):
IGFBP3, TGFBI, HSPA5, ZC3HAV1, HSP90B1, FN1, AKAP12, B2M, SEMA5A, HLA-B, COL6A2, IGFBP7, SPARC, GPCPD1, ZMYND8, GARS1, DDX6, STC1, CLTC, RPL37, SLC4A7, PDIA3, HNRNPA2B1, CUL3, APP,
SDC4, SUB1, TRA2A, STAT3, FAF1, NPM1, MAPK8, SUCO, UBXN4, RNF24, OGA, LUC7L3, IFI44, APLP2, LAMB3, NAALADL2, H3-3B, PRP4K, DNAJC3, CNOT8, RPL32, COL6A1, ALK, IFRD1, COL4A1,
FHIT, TMF1, ANP32B, AKAP9, TMEM165, FAT1, PXMP2, TMSB10, TMEM158, ERO1A, CFDP1, PAFAH1B1, SETBP1, COPB2, UVRAG, MRPL1, PMM2, CABIN1, RPL35A, ITGB1, PTPN1, RBM25, SUPT3H, PTPN14, EGR1,
RUNX2, HOOK2, XPO4, CEMIP, SYNRG, JAZF1, OSBPL3, FUS, ZMYM5, MYOF, HBP1, SLC25A51, ZNF160, KHDRBS1, MATR3, BCLAF1, GPAT3, NRP1, IGFBP5, ARMH4, IMMP2L, PFKFB4, SMG1, IREB2, UFM1

Gene list: Hydroxyurea_SW 1088
Hydroxyurea perturbation in SW 1088 cell line (Tahoe Therapeutics)
